Organism: Mus musculus
Source: Enrichr library RNAseq Automatic GEO Signatures Mouse
Set type: genes differentially expressed between conditions of a GEO RNA-seq study

Up-regulated or higher (250):
Aatk, Abca3, Abcc4, Ablim3, Adam11, Adcyap1r1, Adgrl1, Adgrl2, Adnp, Adra2a, Afdn, Agrn, Ahdc1, AI593442, Amigo3, Ano1, Ano8, Ap5z1, Arhgap23, Arhgef17, Arhgef7, Arid1a, Arid2, Armc5, Asap3,
Asb18, Atg2a, Atxn7l3, Bahcc1, Bahd1, Bcar1, Bcl7a, Bcl9, Bcl9l, Bcorl1, Bicra, Cabin1, Cacna1c, Castor2, Casz1, Cbx6, Ccdc69, Cdh23, Cdh5, Cdk2ap1rt, Ceacam3, Cecr2, Chaf1a, Cic, Clstn1,
Cnnm3, Cntnap1, Col15a1, Col26a1, Col3a1, Col4a1, Col4a2, Col5a1, Col5a3, Crtc3, Csf2rb, Cspg4, Ctdsp2, Cxxc5, D7Ertd443e, Dbf4, Dgkz, Dnmt3a, Dock6, Dop1b, Dyrk1b, Ets2, Fam53b, Farp1, Fat4,
Fbxl14, Fbxl18, Flrt1, Foxo6, Fryl, Fut2, Fzd8, Galnt10, Garin5a, Glcci1, Gm10240, Gm12895, Gm12896, Gm13370, GM20503, Gm28439, Gm9821, Grip2, Gse1, Hdac7, Hectd4, Hip1, Hmcn1, Hnrnpa0, Hspg2,
Igf2, Igsf3, Inppl1, Ints1, Irag1, Irf2bpl, Itpr3, Jag2, Jam3, Kcnb1, Kcnh4, Kcnk3, Kdm2b, Kdm6b, Kmt2b, Kmt2d, Ky, Lama3, Lama5, Ldlrap1, Llgl2, Ltbp3, Map1s, Map3k11, Mark4, Mdga1,
Megf8, Mpz, Mrtfa, Nav2, Nfic, Nisch, Notch1, Notch3, Nova2, Nr2f6, Pald1, Papln, Paqr9, Parp10, Patz1, Pbx1, Pcdh1, Pck2, Pcnx3, Pdcd7, Pde2a, Pde4a, Pdzd2, Pear1, Phf12,
Piezo1, Pik3c2b, Pitpnm2, Plcg1, Plekhh3, Plxdc1, Plxna1, Plxnd1, Polr2a, Ppargc1b, Prex1, Prkd2, Prom1, Prr12, Prrc2b, Prx, Ptpn14, Ptprs, Pwwp3a, Pxdn, Rabep2, Ralgds, Rara, Rasip1, Rcor2,
Rnf213, Rnpepl1, RP23-402O17.1, Sbk1, Scarb1, Scarf1, Scube2, Sec14l5, Sema5a, Sema6a, Sema6b, Sema6c, Sema6d, Setd1b, Sh2d3c, Sh3pxd2a, Shank3, Sipa1l3, Slc22a23, Slc30a1, Slc45a4, Smurf1, Sobp, Sox4, Sox9,
Speg, Spry1, Stox2, Szt2, Tas1r3, Tbkbp1, Tbx2, Tcf3, Tet1, Tet3, Tie1, Tll1, Tmem131, Tnfaip8l1, Tnk2, Tnrc18, Tnrc6c, Tpcn1, Trim11, Trim7, Trim8, Trio, Trpm4, Trrap, Tsc22d4,
Tshz1, Ttc28, Ttyh3, Ube2o, Upf1, Ushbp1, Usp20, Vipr1, Wasf2, Wdfy3, Wdr6, Wtip, Xpo6, Zcchc14, Zfhx3, Zfp319, Zfp423, Zfp865, Zfpm1, Zfta, Zmiz1, Zmynd8, Zswim8, Zxda

Down-regulated or lower (250):
Ccl6 Otud6b Rpl31 Gm13092 Hnrnpa2b1 Rpl31-ps8 Cox17 Zfp367 Syf2 Txnrd1 Morf4l1 Tmem140 Skil Eif2s2 Mss51 Myod1 Usp16 Mt2 Tnnc2 Top1 Rpl19 Nampt Gm4631 Rpl30 Zmat2
Rps24 Dnajc8 Nars1 Pde7a Myl6 Ktn1 Acyp2 Ik Lars1 Rpl23a Rps6 Tax1bp1 Psmd7 Rwdd1 Cfap68 Ndufa13 mt-Nd6 Cd24a Optn Chmp3 Pdcl3 Sltm Gm5641 Wdr43 Rps25
Fam107a Gm28437 Gm9794 Tsr1 Swi5 Gm15426 Cd209d Gpr141b Cwc15 Mcpt4 mt-Nd4 Lyve1 Snw1 B2m Nol8 Hspa9 Trappc6b Flywch2 Slc35b1 Gm10709 Sars1 Atp5pf Cebpz Ak6 Mmachc
Zfp869 Zfp638 Siah1a Htatsf1 Nucleolin Apod 4930453N24Rik Nudc Rps23 Dnajc2 Sumo1 Hspa5 Ndufb3 Xtbd1 Ddx24 Ifrd1 Dnajc21 Cd163 Cops3 Rpl36al Timm10 Rps12-ps3 Rab30 Ssb Myoc
Rpl38 Pin4 Ddx50 Hspb7 Cd63 Krt80 Gm28438 Glod4 Cdv3 Spcs2 Rnaset2b Il33 Srp54a Sec62 Fam50a Golga5 Ostn Flcn Ctss Mrps15 Npm1 Gm14403 Cdk11b Impact Hnrnpm
Pdcd5 Tom1 Padi2 Rrp8 Gm17087 Maff Amy1 Ugp2 Edf1 Sbds mt-Nd1 Gpatch4 Bach1 mt-Nd4l Gm29216 Ccar1 Abra Gm15387 Gm43841 Sem1 Srxn1 Mphosph10 Gm28661 Apex1 Fam120b
Ercc5 Ccdc50 Sqor Angptl7 mt-Cytb Xkrx Gm15446 Zfp97 Msantd4 Zfp971 Hnrnph1 Rpl21 Lyz2 Gm12338 Trdn Slc20a1 Rpl17 Rarres2 Rcan1 Polb Sarnp Ddx21 Gm10705 Uaca Dnttip2
Rbm17 Hsp90aa1 Dnajb4 Mocs2 Selenok Gnl3 Eif3a mt-Nd5 Ppp1r15a Eif4a-ps4 Mfap1b Atl2 2310057M21Rik Fhl1 Trmt10c Ly6a Gm15425 Tubb4b Hspa8 Zc3h15 Gm10490 Hsp90b1 Nfil3 Rai14 Rpl24
Tpsab1 Resf1 Snrnp27 Alpk2 Ndufa5 mt-Atp6 Irs2 Crip1 S100a4 Dtnbp1 Sat1 Cast Fxyd1 Skic8 Ltv1 Gtpbp4 Tmf1 Aimp1 Esf1 Abcb4 Nphp1 Llph Mybpc1 Pcolce2 Ddit3
mt-Atp8 Cd2 Dbi Morf4l2 Eya1 AW209491 Pes1 Gm4459 Llph-ps2 9330159F19Rik Tcim Nsrp1 Gnl2 Rpl36a-ps2 Sgms1 Eif5b Snrnp35 Ppig Asrgl1 mt-Nd2 Anxa2 Atf4 Saa3 Lrrc2 Kctd9

Set: Precise Cug Myotonic Dystrophy GSE127809 4
Study: GSE127809
